Organism: Homo sapiens
Source: Harmonizome dataset Carcinogenome Chemical Perturbation Carcinogenicity Signatures
Set type: small molecule perturbation
Association: gene-small molecule perturbation associations by differential expression of gene following small molecule perturbation
Measurement: gene expression by L1000 assay

Increased expression (12):
- ADGRE5 (adhesion G protein-coupled receptor E5)
- IDE (insulin degrading enzyme)
- RPP38 (ribonuclease P/MRP subunit p38)
- TSPAN6 (tetraspanin 6)
- ZMIZ1 (zinc finger MIZ-type containing 1)
- HSD17B11 (hydroxysteroid 17-beta dehydrogenase 11)
- GET1 (guided entry of tail-anchored proteins factor 1)
- FZD7 (frizzled class receptor 7)
- TIMM17B (translocase of inner mitochondrial membrane 17B)
- MTPAP (mitochondrial poly(A) polymerase)
- RPS6KA1 (ribosomal protein S6 kinase A1)
- SDHB (succinate dehydrogenase complex iron sulfur subunit B)

Decreased expression (15):
GDF15, BASP1, STXBP2, HOXA5, TARBP1, ARID4B, PPIE, MTERF3, CD320, RBM15B, THAP4, TIMELESS, SGK1, CANT1, TNFRSF14

Set: CRCGN015_MCF10A.WT.HP_24H:N12
tetranitromethane 11.26 um perturbation at 24 h in MCF10A.WT.HP (Carcinogenome)
